Organism: Homo sapiens
Source: Enrichr library RummaGEO DrugPerturbations 2025
Set type: genes differentially expressed after treatment with a drug or compound
Resource: https://rummageo.com/

Up-regulated or higher (607):
SRP54, MNT, MARVELD1, PSTK, MIGA1, FAM161B, CDC45, SEC16A, GOLIM4, AP3B2, UTP14A, DNAJC9, YIPF3, SFXN2, ENTPD4, LRP8, GMPPA, COL20A1, ZNF785, MPC1, CFAP73, NPIPB15, XPO7, CLCN6, SYP,
CFAP44, SQLE, CAPN7, TLCD1, C2CD4A, RARS1, KCNK6, DUSP11, PTGES2, TCTA, KDM6A, TBC1D23, PLAG1, ZNF664, PEG10, ERLEC1, CCNDBP1, KDM2A, RINT1, DNAJC30, TRIM52, ZNF417, ZNF70, CERT1, LRIG1,
NXF1, SNCA, COPA, CD3D, CENPO, ALPP, TAF1A, TOPBP1, TASOR2, MMAB, TEX261, KDM4C, GOLPH3L, ALG13, KAT5, LAMTOR3, SLC23A3, RBM23, AGMAT, ODF2, MEPCE, ABCF1, SLC30A4, SEC23A, ALDH1L1,
CETN2, GOLGA3, COG8, EHD3, GPR180, CDHR5, SEC31A, CALU, VPS33A, TM7SF2, DHCR7, LILRB2, IRAK3, ZRSR2, TXNDC11, EML6, BET1, SPRN, SUPT6H, PCNX4, ZNF674, TM9SF3, BTRC, SCN3B, TBC1D17,
USP15, BMS1, BOD1L1, TVP23A, GOSR2, ZNF529, GARIN1A, ADI1, GLE1, TRIM4, TRMO, APBA2, GTPBP8, TFG, PCYT2, USO1, SLC29A2, RETSAT, TOR1AIP1, IFT172, DCTN4, ZNF784, PNPLA7, SH3D19, CEP104,
AHI1, MAGED1, TSNAX, DNAJB12, SPOP, CCNT1, ADCY5, GOLGA1, DCTN5, KDELR3, ORAI2, ARMC5, NFX1, RBSN, MIA3, ZNF471, PJA2, GFUS, RAB3GAP2, XPNPEP3, FAM8A1, ZNF791, ZKSCAN5, NUBP2, ARFGAP3,
RANBP10, RBM28, GOSR1, PPIH, CCDC149, MSANTD2, NSUN4, RRAGC, OSBPL2, SEC61A1, PPM1K, LTN1, PCSK9, KCTD5, MBD1, CDR2, PRPF3, SRSF5, FAM13B, COA7, RRBP1, MAGEH1, LYSMD3, FBXO25, SOAT2,
NBR1, ZNF384, ARCN1, THUMPD1, RIPK1, WDR36, C3orf18, SYBU, SAFB2, CATSPER4, TMEM39A, SLC25A44, CZIB, SZT2, PITRM1, SRPRA, TMEM167A, ACTR8, MED8, GFPT1, ZDHHC11, GTF2B, GLG1, MTHFR, CDC23,
MKRN2OS, PPIP5K2, POLR3D, METTL1, ERCC5, ZNF682, WNT16, HMGCS1, INSIG1, NECAP1, TXNDC9, PCNT, VIRMA, CYP51A1, GDAP1, SEC22B, TMEM18, GTF3C1, SEC23IP, MAGEF1, SCFD1, GOLGA2, HYCC2, ZNF550, SLC7A6,
FAF2, PPIL2, WHAMM, SUSD5, WIPI1, WDR37, TRAM2, FAM91A1, ZSWIM8, SPTY2D1, NXPE3, SYNJ1, PPP1R3E, CDH12, TCEAL8, FBXW8, CPAP, KBTBD7, PRRC1, BRD8, COG1, CENPN, DCAF16, HNRNPUL2, C9orf43,
INAFM1, HAUS3, LPIN2, DNAJC10, CCDC134, RAB18, GOLPH3, ADH7, TTC8, MON1B, SEC24D, PURB, FAM111A, MKRN3, GOLGA8B, ING3, PCYT1A, ATG13, WDR62, PGM3, IDI1, GON4L, SEC24A, SOX6, SNX19,
TP53BP1, GPX8, FAM177A1, KAZALD1, PDHX, ZNF283, NPPA, PMM2, HROB, BLCAP, NAP1L5, UFM1, SLC35A5, ARFIP2, FNIP1, OSBP, SETX, KBTBD4, CWC25, GGCX, ZFPL1, ZNF75A, GPR107, C2CD2L, CCDC9,
MSMO1, DHDDS, AAAS, STT3A, DNPEP, YIPF5, PDP2, ZNF829, SRSF8, MLH1, CDK15, SLC39A7, SRRT, NBPF6, HERPUD1, ETDA, ITFG2, TTC31, SEC13, ATM, MAX, NSDHL, STX5, TMEM231, MARCHF8,
GOPC, UNC13A, COG6, PDXDC1, USP36, PIGM, RLIM, MLPH, UBR2, ARHGAP1, ZNF557, COPG1, AP1G1, GZF1, ATP6V0A1, RPGRIP1L, NHLRC3, SBDS, LZTFL1, ZNF275, MAPK8IP2, HSD17B7, CCDC30, UBE4A, ZNF331,
STARD4, KCTD7, ENTPD7, ASAH2B, RBM39, WDPCP, MTOR, HMGCR, FMN1, CEP43, PABIR1, PHLDB3, BET1L, OR7D4, ACBD3, ZNF789, PSORS1C1, FOXD4L1, SAR1A, SF3B1, DERL1, RBM48, NDUFS1, MPHOSPH8, TMF1,
C11orf24, MON2, PLEK, FLVCR1, SUPT5H, CDIP1, NCR3LG1, SC5D, ACSL1, CCDC200, SPATS2L, PIGW, TEP1, POLR1B, UFC1, MFSD2A, RAB33B, EPM2AIP1, SLC38A12, KDELR2, STAM2, ZZEF1, C1D, SURF4, SLC35E1,
MCFD2, TGDS, COG3, PSMD5, NME6, HEXIM1, SLC39A9, CRNKL1, INA, ERG28, DNAJB4, OGFOD1, EDC3, RPS6KC1, BLZF1, SLC51A, IQCN, SPAG9, ACSS1, DYNC1LI2, TOGARAM1, TSLIG3A, LPIN1, SON, DRC12,
SF3A3, ZMYM6, MSTO1, COPB1, ALG11, MVK, NGF, TMEM151B, IKBIP, TMEM63C, LMBR1, INO80, TSC1, NOL8, ALG3, LCA5L, BAG5, ENTREP1, BORCS8, EDEM3, ARF4, LANCL2, ZNF841, CPNE1, ALDH18A1,
CYB5B, RADIL, NEK11, CLPB, WDR33, PREPL, TOX4, AKR1B10, SLC10A7, RANBP2, MTERF4, TIMM10B, ZW10, NMD3, ZNF805, UBXN8, NCOA5, PPWD1, UAP1, AHNAK2, LIPG, MMUT, DDX42, TMEM31, ALPG,
ZNF587, PTPRM, GORAB, LEMD3, SLC25A20, STAT2, GOLGB1, PYM1, PDIA2, APOL2, PLPP5, PPIL3, SLC35A2, FOXO3, DRC8, EIF2AK3, RAB30, UBR1, OPA3, SLC30A5, DPY19L3, SLC30A6, BORA, IER3IP1, SLC1A4,
B3GNT9, PDPK1, HEATR5A, APOC1, CYB5D1, SHOX2, CYP27B1, SMCR8, CTNS, CREB3L4, DKK1, NADK2, YIPF2, LYPD4, SCFD2, SLC25A51, NOXO1, VPS53, GPR173, ZNF844, RNMT, EN2, TM9SF2, PI4K2A, ERVK3-1,
SF3B2, ZNF347, U2AF1L4, EPRS1, TFRC, VCPIP1, ZDHHC16, JCHAIN, TMEM97, PDE4DIP, DPAGT1, AGAP6, THG1L, OLFML3, ACTRT3, GPNMB, FBXL16, NUP214, BAIAP2L2, TTC3, TMEM214, TREX2, PMF1-BGLAP, CLIP3, HBP1,
PRKAR2A, NDEL1, TRIM39, SPNS1, SLC16A11, ATOSA, CLTC, RECQL, TCEAL9, GOLT1B, ARFGEF2, KCTD21, HDLBP, TMEM263, PIKFYVE, MVD, GARS1, PCBD2, INIP, RILPL2, MORF4L2, CUL7, CBFA2T2, MINAR1, YJEFN3,
CIMAP1D, ZBTB11, FIZ1, VSIG2, COX6B2, FDFT1, DACT3, ALDH3A1, SMIM14, LIPE, TBC1D24, DNAJC25, BPNT2, TMEM106A, GCN1, FBXO16, COPB2, KRABD4, DIS3, FDPS, NPC1, NRBP1, SUCO, ACOX1, SP140L,
TARS3, RAB5A, SYVN1, TTLL11, WDR5B, NOL9, SLC30A7

Down-regulated or lower (1002):
AHCYL1, EXTL1, CSGALNACT1, TSPAN3, ENC1, SLC16A9, KRT4, PKP2, IVNS1ABP, TFAP2C, ITGA5, FBXO17, WWC3, CBARP, AKR1B10, PAQR5, RND3, TNFRSF11A, IL27RA, SLC15A2, SPINK8, RNASE1, SRRM3, PPP1R14C, ST6GALNAC5,
LAMA4, EPHA4, OLFML2A, HFE, FOXB1, HECA, PTPMT1, IDH2, TRIP10, TGIF2, ETV5, PTK2, F3, PLCB2, SCN4B, TAFA3, ANXA2, IRF2BP2, GNAZ, TNIP1, DNAJC17, APLF, NFAM1, MICAL2, MEX3A,
HLA-F, MALL, SEMA4D, LGALS9, NRP1, SOCS6, IFIT3, E2F2, EHD2, XYLT2, RASSF4, BCO1, PRR7, SPTSSB, SRD5A1, PLSCR1, PHC2, GAS1, CORO1C, INPP5B, TMEM270, RAB7B, DIXDC1, ACTBL2, CCNY,
SEC14L4, CCL20, BATF, LBP, RAPGEF5, HYI, ENPP1, ZNF354A, ECE1, SRD5A3, WNT10B, DRAM1, NAXE, PSME1, POTEF, MYCN, GNB1, TUBB6, GABRE, PTGS1, OLFM2, PTP4A3, ANKRD6, TYRO3, ARSH,
CTSS, CSTB, SLC39A10, LINGO3, FARP1, UBE2L6, LITAF, PALS2, GJA5, IER3, CDC42EP4, CERS1, DIRAS1, PRXL2B, AMY1B, NUAK1, B4GALT5, KRT6A, YTHDF2, CORO1A, ETS1, B4GALT2, SLC38A1, TSPAN15, PLAAT1,
ECHDC3, IL17RE, XPO5, LURAP1L, KRT38, COL23A1, FN1, ETV7, PIGR, ANO3, FHL2, GM2A, COL26A1, TESMIN, CD24, SOX11, RUVBL1, PTGFRN, IRAG1, PPP1R3B, ZNF555, ITPR1, MMACHC, PKDCC, BTBD3,
RAB4A, ZNF367, TMEM51, JAG1, ZFTA, ZNF32, FKBP4, FGA, RASSF2, CES1, GSTA4, PNCK, HEBP1, RCAN1, PLOD2, IRF1, C1orf21, AKNA, HPDL, ANGPTL4, TPST2, DAPK1, LAPTM4B, TM4SF1, JPH2,
TMED10, IVL, ACTG1, CD6, APLN, MYC, TDO2, MAPKAPK3, CILP2, ELF5, PRKX, SERPINA3, CYP26B1, RASGEF1B, BMP7, SLC8B1, MMP15, PLEKHA4, SP6, MPZL2, CERS2, ZNF385A, UBE2E1, NME4, DBNDD2,
STOM, EVA1C, ARAP3, AKR1C3, SBK1, FOXF2, CAMK2N1, CARD16, GMPS, YEATS2, HRCT1, BRINP3, ACOX2, RFX2, TMCO4, MYCBP2, CLMB, C1R, RINL, GPRIN1, CNIH2, MGAT4A, PRKCSH, BRD3, PNMA2,
SPATC1L, PLPP6, ZBTB46, TNNT1, LPCAT2, TNFRSF10D, RNF175, NTPCR, IFIT5, WLS, C4BPA, BTN2A2, ABCG1, HEXB, STX6, SLC52A3, AMPD3, WT1, IGF2BP3, MYRF, DNAAF9, CCDC86, PLAAT4, BEND7, PLCXD2,
SLC44A3, CEBPA, FAHD2B, VDR, HACD3, VCL, EPB41L4B, SDC1, SULT1A2, FMO4, CHSY1, NDUFA2, LRRC8E, POU6F1, SLC19A3, MAN2B1, IGFBP5, IL22RA1, TNFAIP8, IFITM1, JPT1, PDZK1IP1, CRISPLD2, ANAPC7, TMEM106C,
FAM131C, PCED1A, UXS1, GPD1, CIBAR1, GPD1L, TMEM8B, GFOD1, CRTAC1, WDR1, ST6GALNAC4, PRG2, LDAF1, CLDN1, DGAT2, PPY, VANGL2, SLC5A6, GGT6, TACSTD2, SEMA4B, WFDC2, ABCA4, IRX6, FGB,
SRSF12, FDX1, KDM1A, ITGB5, MOB3A, TNF, ZFAND5, ATP2B4, GCNT4, TMEM38A, TMEM37, TBKBP1, LYPD6, GMDS, TBL1X, TMEM52, CXCL1, GRAMD1A, OSGEPL1, KIF5C, CP, ATP6V1C2, ZSWIM4, GYG2, SYNGR1,
PRTN3, PROM1, LRRC20, RALB, KDM7A, ALDH1A1, HOXB13, RUNX3, DUSP5, TBXAS1, TGIF1, C3, EDN1, GRHL3, SRC, PGLYRP4, RNF8, CCDC28B, APOBEC3F, SINHCAF, PHLDA1, STT3B, RHPN2, CSNK1E, ACYP1,
SLC16A5, YBX3, GDF11, OAS1, RTN3, LEMD1, SEMA6B, SPRR2D, SGK1, SIDT1, RNF128, CBX2, SEPHS1, HNRNPA1, POLR1E, CD47, CTNNB1, ARID3C, HLA-DOB, BLVRA, FAM216A, KIAA0040, HPS3, CCT2, PPM1J,
SLC41A1, EIF4EBP3, PARD6B, SERPINB2, USB1, ULK2, ARHGAP29, TRPV6, PELI1, AP5B1, GGT5, TXNRD3, SLC39A2, SCD5, RUFY4, DNAH3, L3MBTL3, GFOD2, ANKRD22, GJB2, PRRT3, HDAC2, CALB2, MXRA7, MSRB2,
DIP2C, SH3RF3, CADM4, SFRP1, CDH23, ZFP57, PRICKLE2, BPHL, GLO1, SLC6A6, USP46, EFNA5, GALNT17, ARHGEF25, ERP27, NELFCD, TERT, DAAM2, KRT86, APOBEC3B, NKX1-2, NOC3L, SLPI, SUSD4, IFITM10,
SOX4, DCAF12, MFAP2, VPS37D, DENND5A, UPK2, EVA1A, NFE2L3, TIFA, IFITM3, CX3CL1, FJX1, ADCK2, RIMS3, SDHAF4, SUSD3, EGLN3, EMP2, VPS8, SULT2B1, PLAC1, ZNF516, IL22RA2, CHPT1, KIAA0930,
ADCY8, HLA-B, CPXM1, MICOS10-NBL1, ETV4, TRABD2B, ZNF501, RASL11A, NLGN2, SGPP1, KAZN, CYP2J2, CCDC71L, MSI1, MOB3B, GRHL1, RNF141, EGFL7, TMPRSS13, ANKRD13B, KCNK5, PDGFC, INPP5F, SEPTIN8, GALNT11,
TSPAN33, PALMD, KRT14, SGSM1, ARHGAP4, SPTB, CASP14, GABARAPL1, HSF2, GSTM3, ANKLE1, SPRY4, PDGFB, ASTL, PFKM, PRELID2, CERS6, DEPP1, TGM5, IRF2BPL, HES7, NEK6, TMCC2, LOC102724428, MX1,
UPB1, SAA2, HES2, CD82, DGLUCY, PLA2G2A, ZNF395, HADH, PI3, ANTXRL, INSR, PROSER2, CDK18, VNN2, ALPK3, TOX4, PTPRJ, RAET1G, RSPO1, INPP5A, GSDMC, STC1, RASA4, ZNF285, IFFO2,
EVL, GADD45A, LOC102724023, TMTC4, IFI44, SLC35D4, ZNF239, DTNB, NECAB3, SAMHD1, DIPK1A, WNT4, TTI1, RBBP7, ADGRE2, HCK, TMPRSS2, DUSP6, GGTA1, CGN, SMIM29, FGFRL1, IKBKE, GUSB, KCNS1,
CEACAM6, MACROD1, BBS12, BBOX1, ARL10, RNF44, LIMD2, PCED1B, HEY1, ALDH1A2, NSMF, SLC31A2, NXN, GPR153, ZSCAN9, IGFBP2, STIP1, RHOBTB1, IRF5, SPRY2, P2RY6, EPB41L5, KDR, PODXL2, MMP2,
SMOX, CEACAM19, TSPAN2, RAB29, MAFF, HTR1D, CUEDC1, LHFPL2, PXYLP1, PRDM1, AFAP1, GTF3A, PLEKHO1, FRMD4B, PRRX2, CSF3R, PECAM1, RAP2B, HSP90AA1, CMTM7, TMEM229B, ITGA9, TTC9, NEK9, NCS1,
ARK2C, ART3, CCDC80, RELB, GSN, S1PR2, NCMAP, ADAMTS7, SEPTIN5, BCL11A, SLC1A3, SLC15A1, CDCA7, IL10RB, MESP2, RASD2, GLT8D2, SLC29A4, CTSC, ADAM19, SPINDOC, ADGRG6, NDRG2, SGPP2, TOMM34,
IFIT1, MRAP2, MXI1, CAPZB, LPCAT4, MREG, KCNJ5, IL20RA, L3MBTL4, FXYD6-FXYD2, NEURL3, APP, ZSCAN2, CRABP2, MIF4GD, WTIP, PYCARD, TPM4, BPNT1, CEBPB, CSRNP2, ARID5A, NANOS1, IL1RAP, TFB1M,
IL34, KRT74, ZBTB10, ITGB6, DUSP16, DYRK2, OPN3, SLC2A4, SLC48A1, COL4A1, LIMCH1, ECI2, NFKBIA, HLA-A, KLF6, BMP4, BTG2, CORO2A, EFNA3, GAL3ST4, SPRY1, COA1, LRRC55, OSMR, LSM2,
OSBPL10, KLRF1, CIB2, PTGER3, PLEKHG6, PALD1, RAPGEF4, SNCAIP, CXCL10, PDE4B, RTBDN, TNFSF15, RHBDF2, SCCPDH, ACSF2, TNFAIP3, ZC4H2, RHOC, ETNK2, ENG, CSPG5, DIRAS2, ITGB3, FZD7, MMP7,
SAV1, SLC34A2, SLC29A1, AKR1B15, MRPS6, PLEKHA2, SOSTDC1, EBF4, SEMA3F, PGAP6, SHANK3, PACC1, CASKIN1, SEPTIN4, N4BP3, GABRP, ICAM1, SLC28A3, EEPD1, TINAGL1, PGLYRP3, IFNLR1, BIRC3, MBOAT1, EPHA8,
CCDC160, CFB, IL17RD, HPRT1, CDH15, MARCKSL1, EMID1, LRRC32, FOXD1, CMTM3, ARL4D, CHI3L2, GAS7, PRPS2, TSC22D1, FKBP9, NTF4, EMP1, UNC119, AMIGO1, ZNF761, GNG4, SALL2, FOSL1, PLEKHA8,
RNF130, GBP1, F2RL1, GADD45B, HOXC11, ACTN1, MEST, RNF122, LRIG3, BARX2, LY6K, IGFBP3, ZNF143, GAREM2, TLE1, ATP1A4, TPM1, SLC45A3, MAPK4, ZBED4, SLC2A14, SH2B2, MGAT5, MAP3K20, CXCL17,
DOK4, NPPC, DEFB1, DBNDD1, ANXA3, ST8SIA6, KRT23, ENOX1, ADGRA2, CTPS2, IRS1, ILDR1, BACE2, MYZAP, PPP1R1B, GLDN, PLAAT3, TKFC, BRIP1, FAM234B, PFKP, CRISP3, TRIB2, PPP1R1A, ZFP90,
RCOR2, PLEKHG1, AIG1, PLXND1, PARD6G, SEC16B, OTULINL, METAP1, HLA-E, KALRN, STAC2, OAZ2, CTSL, GLB1L2, CTPS1, FAM3D, B4GALNT1, PKN1, SV2C, NAGS, HTR6, STAP2, CIMIP2C, GDPD1, LTBP3,
ADORA2A, LZTS3, SLC6A2, FGG, CTSB, TRIM14, CACNG4, AADAC, SCPEP1, DDC, BPGM, BCL2L14, TENT5A, PGBD5, ALDH7A1, LIFR, CARHSP1, LRG1, ZNF74, IFNGR2, HS6ST1, CLEC1B, S100A7A, DCLK1, TRIM32,
BST2, LYPD6B, B2M, PZP, DBN1, CHST9, TMEM68, GNAI1, UCK2, TNNT2, TMEM109, OSBP2, REEP2, ZNF121, CHST11, ZMYND15, FAM20C, APCDD1L, TMBIM1, ARL4C, CBX6, JCAD, A2M, PECR, TMEM63A,
ID4, GJB3, MSMB, SEC14L3, SOCS3, KCNMB1, HLA-C, CCT4, RECK, CAMK1D, FOXD2, PLK2, FYN, GPSM3, CASP1, TUSC3, MGP, ADGRB2, SPNS2, AKT3, ZNF71, ZP3, CRYZL2P-SEC16B, RAB11FIP1, RBMS2,
KRT6B, XAGE2, SEMA4C, IRAK2, MYLIP, HS3ST3B1, ST6GALNAC6, PRMT3, SAP30L, PCDHB11, TRAF5, CNN3, GPR161, CLSTN1, SLC12A7, PCSK6, IAH1, CYB5R2, DIPK1C, DTX1, ERRFI1, FZD5, PADI3, KCNG3, S100A7,
FOXI3, LRFN1, TTC7B, CLEC7A, SEMA5B, KSR1, TSPAN9, SLC6A14, LIPH, ACOXL, SLC35F2, ADAT2, KIAA1191, TBC1D1, GJA3, RPL22L1, GPC2, MDK, MCL1, RNF24, CXCL16, TANGO6, CYP39A1, CLYBL, CCND1,
FAM171A2, MACC1, DNAH11, EDAR, ASPH, KCNG1, EFNB3, MGLL, CNGA1, SNN, SPCS3, STEAP4, AMY1A, TRIM22, TRMT5, ACKR2, AFAP1L1, LY6G6C, NOMO1, RHOV, CHI3L1, IFNGR1, ADAM28, NRARP, WWC1,
SLCO3A1, GPBP1, HOXA13, ADAM11, NTN1, TRAF3, MPND, PAQR7, KCNQ4, RGS6, MYEOV, PLCG1, APLP2, RASGEF1C, GRHPR, FASN, PHLDB2, CACNB3, TLR2, MPP2, MAP3K5, KCTD6, LINGO1, DUSP4, CX3CR1,
PALM, IER5

Gene list: GSE135514 8 V 7 DASATINIB HUMAN
Study: GSE135514
